Set: MBD6
Species: Homo sapiens
Database: Harmonizome dataset LINCS L1000 CMAP CRISPR Knockout Consensus Signatures
Description: methyl-CpG binding domain protein 6.  (NCBI Entrez Gene Database, 114785)
Link: https://ncbi.nlm.nih.gov/gene/114785
Set type: gene perturbation
Association: gene-gene associations by differential expression of gene A following perturbation of gene B
Measurement: gene expression by L1000 assay

Increased expression (250):
MT1X, SPRED2, GPRC5A, MT1G, DKK1, MT1H, POLDIP2, MT1E, METRN, MT1HL1, TM9SF3, AKAP8, MT1F, CNTN1, CXCL8, AREG, HSPH1, IFI27, MT2A, STAT3, TIMM22, CDKN1A, TFF1, ISG20, SLC5A6,
SERPINA3, LTF, GLUL, ADIRF, H2AC6, ATP6V1D, LAMC2, SLC39A14, PODXL, CRYAB, TNFRSF10B, SERPINA1, CFB, HMOX1, SAT1, BIK, SPARCL1, ABAT, PENK, VAMP8, CCN2, SGK1, MT1M, CEMIP, PLA2G2A,
WIF1, KRT14, PSAP, CNOT4, HSPA4L, P2RX5, MGP, ID1, OGA, PFKFB3, LGALS3, CALB1, XIC, ABLIM1, EIF2S3, H2BC5, ID3, WARS1, HBEGF, GSTP1, S100A14, CTSE, SLC39A4, XPO7, ZBED2,
PI3, ASS1, MBOAT7, HSPD1, TOP1, NTRK2, RNF167, BMP2, SLC12A2, NUDT4, EFHD1, TNNT1, GBP2, IGFBP6, SNAP23, CLDN7, FOLR1, CDH3, ZFP36L2, GRINA, FHL2, MYOF, PLAUR, AOC1, SFRP4,
RPL36AL, TESC, MALL, STAG3, GADD45A, LMO2, MMP7, SERPINB5, DNAJC12, ALDH1A3, LCN2, ALCAM, SPPL2B, CRIP1, KPNA4, STOM, H2BC12, PALLD, TARP, PRSS23, SLC6A14, TAF10, ARHGEF3, PMAIP1, ISG15,
GJA1, ARL8B, NUDT9, DNAJC7, FAS, GPR137B, ZMAT3, MKNK2, ROCK2, TNFRSF12A, TRIM8, RAD23B, SIRT3, CCK, SLC2A5, SERPINB1, CCDC47, PSME4, CD74, RAB29, CD79A, SUPV3L1, RGS13, PLEKHB2, PDE8B,
RBM34, MCL1, P4HA2, FGF1, RND3, PDCD4, GEM, SHOC2, CLU, IPO7, UBE2H, NCBP2, CLTB, FXYD3, OXA1L, BMP4, CA2, ITGB1BP1, GHITM, PHLDA2, GABRP, SWAP70, PMEPA1, TRIM22, ECM1,
IGFBP5, PREPL, PDP1, GFAP, KRT81, DNAJB9, OLA1, KLK10, GLUD1, CRABP1, PDZK1IP1, PRKCD, EIF5B, EEIG1, SCG5, CXCL2, CX3CL1, CAST, PPP1R16B, POU2AF1, COX7A2L, NEDD9, SLC2A10, STON1, CORO1C,
MICB, SLC4A1, DNAJC6, SOX9, GABARAPL1, SEMA3B, EGR1, CCNC, IFIT3, H2BC21, LRRFIP1, SLC1A1, CCNA2, INHBA, IL1R2, MAX, HSP90AA1, UPP1, S100P, EEF1A2, NOLC1, LAMB3, NOP16, PTP4A1, PLEK2,
WBP1L, GLUD2, RGCC, RSL1D1, PUDP, TOMM20, BLNK, IMPDH2, CAB39, IGF2BP2, FXR1, RNF141, IL32, NRGN, ATF3, MIR22HG, RRAS2, TSPAN1, SLPI, KCNF1, PLAU, HSPE1, HACD2, CHI3L2, POLG2

Decreased expression (249):
RPS4Y1, KDM5D, SSBP2, EIF1AY, RRAGA, DAPK1, DDX3Y, TOX3, GUSBP3, HPGD, GNAI1, GAS1, GAPDH, SLC75A1, PBX1, LSM5, SRC, DNMT3A, CLC, AKR1C2, NPR3, HCRT, BHLHE41, CDKN1B, RGS1,
TMSB15A, LGR4, HOXB2, TADA2A, PRDX2, NID2, DEGS1, TMX4, DLK1, CLEC7A, BTBD3, SLIT2, COL3A1, HS3ST1, MANSC1, ST18, KANK1, COL1A2, RNASE1, PAN2, MDFIC, CPA3, IMPA2, NTS, DPYSL3,
NBPF10, CELSR1, INSIG1, SEPTIN10, NVL, LRRC37A3, NFATC3, FGFR1, PCNA, NDUFB6, SPAG6, AKR1C1, CYP2B6, ZBTB20, ATP5ME, TUBA1A, CD36, COLEC12, TCTA, PLCB3, HBB, SPARC, HMGB3, LAPTM4B, HEBP2,
ADH1B, CLGN, C7, THBS1, GSAP, SCD5, FOXM1, DPM3, SCGB1D2, MAGED1, DCLK1, CYP2A6, TWIST1, USP9Y, IPO9, CTBP1, SSPN, IFT81, WSB1, TPSAB1, PRC1, HOXC6, BMI1, CSAD, LOX,
NDN, THAP12, AURKB, ADD1, FCER1A, COL4A3, SLC47A1, ITGA8, PRDX4, LGALS13, TXLNA, SAMSN1, KLHDC2, FZD6, PIR, AKR1B1, GUSB, IGSF6, LDOC1, NQO2, CCNF, ARG1, TYRP1, MAEA, AKR1C3,
WNT5A, TRMT5, TMEM63A, KIF20A, HLA-DQB2, GINS1, MFAP2, CD48, NCAPD3, CROCCP2, CYB5A, CHEK2, ITM2A, VASH1, MPC2, KRT10, HLA-DQA1, MGST3, DKFZP586I1420, MS4A4A, LAMA4, FBLN1, DSC1, NSD2, CDKN2C,
ITGA4, SLC2A4RG, POGLUT2, CPB1, MCM5, MCUB, TMEM45A, GABRE, NR2F1, CDC25B, HPGDS, F2R, ALDH3A2, KRT1, SKIC3, PKD2, NREP, MCM7, LGR5, MCOLN1, SLC25A24, ENPP4, MELK, KLF3-AS1, EPB41L3,
FKBP9, AUTS2, FAM193A, MAD2L1, CCDC92, ANPEP, FRZB, LIG1, SFTPA2, SERPINF1, ZBED1, COX7A2, NELL1, PLOD2, LORICRIN, RALGPS2, ZNF224, S100PBP, NELL2, TRRAP, GSTA4, CENPF, PFDN4, FMO2, HMGN2,
SPIN1, PPP2R3A, FADS1, GNG11, NOTCH2, USP13, ATP8B1, GREM1, SAXO6, CEBPA, SPAG16, BIRC5, FANCL, ESYT1, AHR, RPL10, CEP43, RAPSN, PMEL, HMGB2, FABP4, PMF1, PLCB4, SNCA, NETO2,
KRT2, GFOD3P, SUMO3, DHFR, CYP4B1, GGA1, ASPM, MEIS2, AMH, CETN2, NME5, HAL, TMEM47, APOC1, RAD51AP1, KCTD12, PLAGL1, LMNB2, CD52, FIS1, CLEC1B, RARRES2, UQCRFS1, GNE
